Organism: Homo sapiens
Source: Enrichr library LINCS L1000 Chem Pert
Set type: genes differentially expressed after treatment with a drug or compound
Resource: https://clue.io/

Up-regulated or higher (85):
ABRAXAS2, ADH5, ADRA1A, ADRA2A, AGO2, AKAP8L, AKAP9, ALDOB, AOX1, AP2S1, APOE, ARHGEF6, ARID4B, ARL6IP1, BATF, BBX, BCL6, BFSP2, BNC2, BSPRY, C11orf71, C5, CALM3, CCND3, CDC45,
CDHR1, CENPC, CEP97, CFH, CLDN7, CLEC16A, CNGB3, CNTN1, COL11A2, COL4A3, CORIN, CPA2, DDX28, DERA, DGCR11, DICER1, DSG2, DTWD1, DVL1, EMILIN1, EML3, ENTPD6, EPOR, ERLIN1, FN1,
FNBP1, GAPDH, GTF2H2B, GTPBP1, HADHA, HDGFL3, HNF4G, HOMER2, HSP90B1, HSPH1, IDUA, IGHM, KIR3DL1, LOXL1, LYRM1, MMP1, NREP, PHGDH, PKLR, POLD4, POLG2, PTK2B, PTMA, RASGRP2, REX1BD,
RITA1, RNH1, SMC1A, SPDL1, STIMATE, TMEM258, UBE2C, XBP1, ZNF586, ZWILCH

Down-regulated or lower (89):
H6PD, COPB2, CDC14B, ZNF83, COPZ1, HLA-DMA, DCAF6, LINC01565, CDK10, ACAA2, FCGBP, HSD17B12, HDAC6, ITIH4, HLA-DRA, ASAP2, ART3, CCDC33, CD33, NPM1, RBM6, CCDC40, IFT122, AMACR, PSMG1,
ATMIN, PRKACA, LPGAT1, TAF1D, SPAG7, CREB1, BAIAP2, APMAP, API5, CNOT7, H2BC8, GRB10, BMP3, ALDH7A1, NRF1, CCL18, ASMT, DTX2, STAT5B, BNIP3L, IDH1, BCLAF1, CHM, BHLHE40, ARHGEF17,
PRUNE1, PUM2, TMEM106C, FAM153A, CA4, ECEL1, AFM, MTERF3, COPS7B, TMEM230, MAPKAPK2, CACNB2, CDKN2D, NRSN2, JMJD7, KRT31, GZMM, CDK12, CEP57, DLEC1, AHCYL2, CHRNG, ENPP1, TLE6, ATP6V0C,
DCP1A, DENND3, CHN2, PTPN21, GNAI3, CTNNA1, DUSP10, ALG12, TGFBR2, TP53BP1, ESRRG, FAM149B1, BLMH, ZNF821

Gene list: CPC006 PC3 6H-b675700.cdx-0.04
